Organism: Homo sapiens
Source: Harmonizome dataset LINCS L1000 CMAP Signatures of Differentially Expressed Genes for Small Molecules
Set type: small molecule perturbation
Association: gene-small molecule associations by differential expression of gene following small molecule perturbation
Measurement: gene expression by L1000 assay

Increased expression (75):
- JCAD (junctional cadherin 5 associated)
- DDIT4 (DNA damage inducible transcript 4)
- PHLDA1 (pleckstrin homology like domain family A member 1)
- LRRC17 (leucine rich repeat containing 17)
- TRDV3 (T cell receptor delta variable 3)
- VEGFA (vascular endothelial growth factor A)
- TREM2 (triggering receptor expressed on myeloid cells 2)
- DHDDS (dehydrodolichyl diphosphate synthase subunit)
- CITED2 (Cbp/p300 interacting transactivator with ED-rich tail 2)
- FXYD6 (FXYD domain containing ion transport regulator 6)
- FOXO3 (forkhead box O3)
- PRKCH (protein kinase C eta)
- ATF3 (activating transcription factor 3)
- XIST (X inactive specific transcript)
- HILPDA (hypoxia inducible lipid droplet associated)
- IGFBP5 (insulin like growth factor binding protein 5)
- EGFL6 (EGF like domain multiple 6)
- EFEMP1 (EGF-like fibulin extracellular matrix protein 1)
- ACKR3 (atypical chemokine receptor 3)
- H1-2 (H1.2 linker histone, cluster member)
- CLEC7A (C-type lectin domain containing 7A)
- 1060P11.3
- JUN (Jun proto-oncogene, AP-1 transcription factor subunit)
- NEAT1 (nuclear paraspeckle assembly transcript 1)
- ASPN (asporin)
- PTPRN2 (protein tyrosine phosphatase receptor type N2)
- HMOX1 (heme oxygenase 1)
- RGS1 (regulator of G protein signaling 1)
- C1QB (complement C1q B chain)
- BLNK (B cell linker)
- UCP2 (uncoupling protein 2)
- COL11A1 (collagen type XI alpha 1 chain)
- HERPUD1 (homocysteine inducible ER protein with ubiquitin like domain 1)
- PECAM1 (platelet and endothelial cell adhesion molecule 1)
- HLA-DQA1 (major histocompatibility complex, class II, DQ alpha 1)
- EVI2A (ecotropic viral integration site 2A)
- H2BC8 (H2B clustered histone 8)
- CCN5 (cellular communication network factor 5)
- NEB (nebulin)
- STC1 (stanniocalcin 1)
- WLS (Wnt ligand secretion mediator)
- KLF6 (KLF transcription factor 6)
- CD163 (CD163 molecule)
- DEPP1 (DEPP autophagy regulator 1)
- C1QA (complement C1q A chain)
- CBS (cystathionine beta-synthase)
- TMT1A (thiol methyltransferase 1A)
- DOK5 (docking protein 5)
- CD86 (CD86 molecule)
- LST1 (leukocyte specific transcript 1)
- DENND1B (DENN domain containing 1B)
- RGCC (regulator of cell cycle)
- TMSB15A (thymosin beta 15A)
- HLA-DQB1 (major histocompatibility complex, class II, DQ beta 1)
- ARMCX1 (armadillo repeat containing X-linked 1)
- HSPA6 (heat shock protein family A (Hsp70) member 6)
- RCBTB2 (RCC1 and BTB domain containing protein 2)
- PTN (pleiotrophin)
- MS4A6A (membrane spanning 4-domains A6A)
- CHI3L1 (chitinase 3 like 1)
- EPAS1 (endothelial PAS domain protein 1)
- DDIT3 (DNA damage inducible transcript 3)
- VSIG4 (V-set and immunoglobulin domain containing 4)
- PAPSS2 (3'-phosphoadenosine 5'-phosphosulfate synthase 2)
- PTPRK (protein tyrosine phosphatase receptor type K)
- KIAA0753 (KIAA0753)
- H2BC21 (H2B clustered histone 21)
- CAV1 (caveolin 1)
- IFRD1 (interferon related developmental regulator 1)
- SCGB2A1 (secretoglobin family 2A member 1)
- ZFPM2 (zinc finger protein, FOG family member 2)
- SEC14L1 (SEC14 like lipid binding 1)
- CD93 (CD93 molecule)
- HSPA1A (heat shock protein family A (Hsp70) member 1A)
- RNASE1 (ribonuclease A family member 1, pancreatic)

Decreased expression (94):
ARL6IP5, ELANE, CALM1, PLAC8, AKAP7, TOX3, PUF60, AQP3, SLC25A15, CXCL14, AHSG, QPCT, CDKN2A, TLE1, TGFBR2, CST3, TRIM29, FABP4, FGG, FGB, CEBPA, IGHM, SERPINB9, LAMC1, PRKCA,
SPRY2, NPTN, CCNF, SAV1, DLK1, SERPINB5, CCL20, COL9A3, COCH, ERMP1, TFPI2, PAX5, EXOSC4, SLC5A6, TCN1, SRC, SLPI, BICD2, ENC1, PIP4K2B, TENT5A, LGR5, ACSL5, MSL1, RPS6KA1,
CST1, FBXO11, SLC39A4, ADO, MMP7, KRT17, CDC25A, ITGA6, FMO5, NEFL, BCLAF1, ID2, SORD, PTGDS, TFF1, CST4, ROCK2, MFHAS1, STK26, DUSP6, PLAT, DSP, MALT1, TCIM, CDCA4,
KRT14, YWHAB, ADH5, AMD1, NRIP1, C1S, AFP, MAP2K6, RBP4, IGFBP4, HOXC6, CXCL1, PSMB8, KRT15, EIF4A3, TFF3, INPP5A, CXCL13, TBC1D4

Set: BRD-K40373196_-666_HEPG2_6.0_h_10.0_um
